Organism: Homo sapiens
Source: Enrichr library LINCS L1000 Chem Pert
Set type: genes differentially expressed after treatment with a drug or compound
Resource: https://clue.io/

Up-regulated or higher (92):
- STAB1 (stabilin 1)
- ARL4C (ARF like GTPase 4C)
- KLHL24 (kelch like family member 24)
- TPSB2 (tryptase beta 2)
- TRAPPC6A (trafficking protein particle complex subunit 6A)
- DPP4 (dipeptidyl peptidase 4)
- TRIB2 (tribbles pseudokinase 2)
- VAT1 (vesicle amine transport 1)
- ACAT2 (acetyl-CoA acetyltransferase 2)
- EBP (EBP cholestenol delta-isomerase)
- SQSTM1 (sequestosome 1)
- ANKRD10 (ankyrin repeat domain 10)
- CHI3L1 (chitinase 3 like 1)
- SPP1 (secreted phosphoprotein 1)
- INSIG1 (insulin induced gene 1)
- ELOVL6 (ELOVL fatty acid elongase 6)
- CD9 (CD9 molecule)
- GSDMB (gasdermin B)
- MUC2 (mucin 2, oligomeric mucus/gel-forming)
- LGALS8 (galectin 8)
- HSD17B11 (hydroxysteroid 17-beta dehydrogenase 11)
- TMEM158 (transmembrane protein 158)
- SCD (stearoyl-CoA desaturase)
- SPRY2 (sprouty RTK signaling antagonist 2)
- CLEC2B (C-type lectin domain family 2 member B)
- CHST1 (carbohydrate sulfotransferase 1)
- RBM47 (RNA binding motif protein 47)
- STX1A (syntaxin 1A)
- FADS1 (fatty acid desaturase 1)
- HSPA6 (heat shock protein family A (Hsp70) member 6)
- HMGA2 (high mobility group AT-hook 2)
- HMGCS1 (3-hydroxy-3-methylglutaryl-CoA synthase 1)
- CCNG2 (cyclin G2)
- TPP1 (tripeptidyl peptidase 1)
- NSDHL (NAD(P) dependent 3-beta-hydroxysteroid dehydrogenase NSDHL)
- VWA5A (von Willebrand factor A domain containing 5A)
- MSMO1 (methylsterol monooxygenase 1)
- FDFT1 (farnesyl-diphosphate farnesyltransferase 1)
- MLPH (melanophilin)
- GPNMB (glycoprotein nmb)
- STXBP1 (syntaxin binding protein 1)
- EMP1 (epithelial membrane protein 1)
- NPC1 (NPC intracellular cholesterol transporter 1)
- COL6A3 (collagen type VI alpha 3 chain)
- MCOLN1 (mucolipin TRP cation channel 1)
- TFAP2A (transcription factor AP-2 alpha)
- SPRY4 (sprouty RTK signaling antagonist 4)
- TSC22D1 (TSC22 domain family member 1)
- CYP51A1 (cytochrome P450 family 51 subfamily A member 1)
- DHCR24 (24-dehydrocholesterol reductase)
- TFPI2 (tissue factor pathway inhibitor 2)
- ITGA3 (integrin subunit alpha 3)
- DDX3Y (DEAD-box helicase 3 Y-linked)
- NT5E (5'-nucleotidase ecto)
- BCL6 (BCL6 transcription repressor)
- IER5 (immediate early response 5)
- KDM5D (lysine demethylase 5D)
- CD163 (CD163 molecule)
- HPCAL1 (hippocalcin like 1)
- TFPI (tissue factor pathway inhibitor)
- TPSAB1 (tryptase alpha/beta 1)
- HMOX1 (heme oxygenase 1)
- HMGCR (3-hydroxy-3-methylglutaryl-CoA reductase)
- DUSP6 (dual specificity phosphatase 6)
- FDPS (farnesyl diphosphate synthase)
- CEBPB (CCAAT enhancer binding protein beta)
- GNPDA1 (glucosamine-6-phosphate deaminase 1)
- CRYBG1 (crystallin beta-gamma domain containing 1)
- ETV5 (ETS variant transcription factor 5)
- KLF11 (KLF transcription factor 11)
- SPRY1 (sprouty RTK signaling antagonist 1)
- DUSP4 (dual specificity phosphatase 4)
- FASN (fatty acid synthase)
- CAMK2N1 (calcium/calmodulin dependent protein kinase II inhibitor 1)
- KCNJ2 (potassium inwardly rectifying channel subfamily J member 2)
- IL13RA2 (interleukin 13 receptor subunit alpha 2)
- PMP22 (peripheral myelin protein 22)
- LDLR (low density lipoprotein receptor)
- ETV1 (ETS variant transcription factor 1)
- GEM (GTP binding protein overexpressed in skeletal muscle)
- IDI1 (isopentenyl-diphosphate delta isomerase 1)
- FCGBP (Fc gamma binding protein)
- IDH1 (isocitrate dehydrogenase (NADP(+)) 1)
- SPINK4 (serine peptidase inhibitor Kazal type 4)
- EIF1AY (eukaryotic translation initiation factor 1A Y-linked)
- ZFP36L2 (ZFP36 like 2 zinc finger CCCH-type)
- NUDCD3 (NudC domain containing 3)
- GLRX (glutaredoxin)
- TMEM97 (transmembrane protein 97)
- SAT1 (spermidine/spermine N1-acetyltransferase 1)
- SGSH (N-sulfoglucosamine sulfohydrolase)
- IRS2 (insulin receptor substrate 2)

Down-regulated or lower (89):
- ABAT (4-aminobutyrate aminotransferase)
- ACTC1 (actin alpha cardiac muscle 1)
- ADGRG1 (adhesion G protein-coupled receptor G1)
- ATP1B1 (ATPase Na+/K+ transporting subunit beta 1)
- BAG2 (BAG cochaperone 2)
- BNIP3 (BCL2 interacting protein 3)
- CALB1 (calbindin 1)
- CCL2 (C-C motif chemokine ligand 2)
- CD24 (CD24 molecule)
- CFLAR (CASP8 and FADD like apoptosis regulator)
- CKAP4 (cytoskeleton associated protein 4)
- CKB (creatine kinase B)
- COL5A1 (collagen type V alpha 1 chain)
- CRYAB (crystallin alpha B)
- CSRP2 (cysteine and glycine rich protein 2)
- CXCL12 (C-X-C motif chemokine ligand 12)
- CYCS (cytochrome c, somatic)
- DCN (decorin)
- DDIT4 (DNA damage inducible transcript 4)
- DEPTOR (DEP domain containing MTOR interacting protein)
- DLC1 (DLC1 Rho GTPase activating protein)
- DLK1 (delta like non-canonical Notch ligand 1)
- DNM1L (dynamin 1L)
- EGF (epidermal growth factor)
- ENO1 (enolase 1)
- FKBP11 (FKBP prolyl isomerase 11)
- FKBP14 (FKBP prolyl isomerase 14)
- FNDC3B (fibronectin type III domain containing 3B)
- GBP1 (guanylate binding protein 1)
- GLIPR1 (GLI pathogenesis related 1)
- GLS (glutaminase)
- GNPTAB (N-acetylglucosamine-1-phosphate transferase subunits alpha and beta)
- GPX7 (glutathione peroxidase 7)
- GSTM3 (glutathione S-transferase mu 3)
- GYG1 (glycogenin 1)
- HACD2 (3-hydroxyacyl-CoA dehydratase 2)
- HAPLN1 (hyaluronan and proteoglycan link protein 1)
- HNRNPA0 (heterogeneous nuclear ribonucleoprotein A0)
- HOMER2 (homer scaffold protein 2)
- HSPA8 (heat shock protein family A (Hsp70) member 8)
- HSPB8 (heat shock protein family B (small) member 8)
- ICAM1 (intercellular adhesion molecule 1)
- IDH2 (isocitrate dehydrogenase (NADP(+)) 2)
- IGFBP3 (insulin like growth factor binding protein 3)
- IL32 (interleukin 32)
- ITGAV (integrin subunit alpha V)
- KDELR3 (KDEL endoplasmic reticulum protein retention receptor 3)
- KIF20A (kinesin family member 20A)
- LMCD1 (LIM and cysteine rich domains 1)
- LOX (lysyl oxidase)
- LOXL1 (lysyl oxidase like 1)
- MATN2 (matrilin 2)
- MFAP5 (microfibril associated protein 5)
- MYBL2 (MYB proto-oncogene like 2)
- MYL9 (myosin light chain 9)
- NEK7 (NIMA related kinase 7)
- NFKBIA (NFKB inhibitor alpha)
- NME4 (NME/NM23 nucleoside diphosphate kinase 4)
- NPR3 (natriuretic peptide receptor 3)
- P4HA2 (prolyl 4-hydroxylase subunit alpha 2)
- PALLD (palladin, cytoskeletal associated protein)
- PGK1 (phosphoglycerate kinase 1)
- PGM3 (phosphoglucomutase 3)
- PIN1 (peptidylprolyl cis/trans isomerase, NIMA-interacting 1)
- PLAGL1 (PLAG1 like zinc finger 1)
- PLOD1 (procollagen-lysine,2-oxoglutarate 5-dioxygenase 1)
- PLOD2 (procollagen-lysine,2-oxoglutarate 5-dioxygenase 2)
- PRDX4 (peroxiredoxin 4)
- RAB4A (RAB4A, member RAS oncogene family)
- RCAN1 (regulator of calcineurin 1)
- RDX (radixin)
- SDC2 (syndecan 2)
- SERPINA5 (serpin family A member 5)
- SERPINE1 (serpin family E member 1)
- SLC2A1 (solute carrier family 2 member 1)
- SLC7A5 (solute carrier family 7 member 5)
- SRSF3 (serine and arginine rich splicing factor 3)
- THBS1 (thrombospondin 1)
- TNFAIP3 (TNF alpha induced protein 3)
- TPM1 (tropomyosin 1)
- TPM4 (tropomyosin 4)
- TSPYL5 (TSPY like 5)
- TUBB2A (tubulin beta 2A class IIa)
- UAP1 (UDP-N-acetylglucosamine pyrophosphorylase 1)
- UBE2N (ubiquitin conjugating enzyme E2 N)
- UCHL1 (ubiquitin C-terminal hydrolase L1)
- UGP2 (UDP-glucose pyrophosphorylase 2)
- USP7 (ubiquitin specific peptidase 7)
- WDR1 (WD repeat domain 1)

Gene list: LJP006 HA1E 24H-MK-2206-10
